MRGPRX3 knockdown 96h HCC515
Homo sapiens, Enrichr library L1000 Kinase and GPCR Perturbations

Set type: genes differentially expressed after knockdown, knockout, mutation or overexpression of the named gene
Resource: https://clue.io/

Up-regulated or higher (300):
TRAF2, ZNF343, SUGP1, CDKL5, TRIP13, FKBP9, TOP3A, MATR3, RPS17, RRP12, PHF24, LRPPRC, FKSG49, CACNA1G, ARHGEF10L, THAP7, SEMA4F, B3GALT4, SH2B1, GML, GJD2, AKAP17A, SMU1, FBXO38, POLG,
RPS24, MX2, NOS1, EIF5B, CRHR1, LSG1, RNF123, KRT35, OR2B6, FUT3, UBC, ZNF506, NSUN6, CRYBA4, MAP3K19, CIRSR, GSTA1, FGF21, SART1, DNAI4, HUWE1, NEK11, BCAT2, MZT2A, KRT38,
PASK, SKP2, CRIP1, DPY19L4, HECTD4, PAK4, HMGB3P1, DIDO1, STXBP1, PPIP5K1, PHACTR4, DNAI7, BMP10, NFKB2, ERCC4, ABCA2, PEAK1, SEZ6L, RGS14, DCTN2, CTRC, RFX2, DNM1, RPL23A, CADPS,
CCDC93, USP33, HIP1R, NPY6RP, POU2F2, ILF2, RPL3, TNFSF15, MRGBP, HTRA2, YWHAB, LOC79015, RAB11FIP1, KIR2DL2, RIGI, GGA2, PAK6, SLC2A11, MOCS3, CACFD1, RPS4X, HYAL2, SLC1A5, SWAP70, ENTR1,
DUX4L8, CCDC9, C14ORF56, ASXL1, TRAV8-3, SNRPA, GIMAP6, PTPN22, SP140L, UNC5C, TUBGCP2, TAP2, CDK10, SCARB1, TNFRSF14, C3orf18, DEF6, QSER1, HS3ST1, ZFTA, RPL24, BEAN1, PODNL1, KDM3B, ARHGEF18,
PPP3R1, GP6, RPS6, OR7E24, E2F2, ARHGEF17, SP140, HOMER2, SUZ12P1, NELFCD, SH2D3C, ENTPD3, ZNF335, BAK1, CDHR5, POLR1B, TEX13A, ULBP1, ZIC4, RACK1, TFCP2L1, KCNA6, REG1CP, NALF2, SLC17A7,
LOC729164, SORBS3, ACRV1, CPT1A, CALM2, PUS3, C1QL1, FAM114A2, RPS13, LINC00474, MICB, PGAP6, RAB35, CAMSAP2, FDPS, SLC49A3, RPS18, VCX2, NFKBIB, KIF20A, DOK1, TAF6, CCR7, TJP3, GGA3,
RPL41, ZNF221, RAD9A, CSNK1D, LARP7, ZKSCAN5, WHR1, NEIL3, BTN3A2, SLC6A2, RANGAP1, ANXA11, KLHL35, NHERF1, EVPL, NELFE, TEAD3, MAGEA10, TCEAL9, BMP3, ZNF507, ATXN8OS, RBM22, MAPT, FDFT1,
TBCC, MAP3K14, CHRNA2, STMN3, PNLIPRP1, S1PR2, TBX6, KATNIP, KSR1, TCF20, DDX60, CCHCR1, BIN3-IT1, EXOSC2, LOC339290, ONECUT1, SRSF10, PRF1, BDKRB2, DKKL1, RPS3A, SERPINB10, TOPORS, RAB27A, FBXW10B,
ZNF778, SEMA4A, CASP2, LOC100506571, PARP3, RPL37, SNAPC2, PLSCR3, KAT2A, POLR2A, ALX1, CNTLN, MRPL28, MSL3, KRT85, REST, RPL21, MIR600HG, IFT122, PHF20, MAPKAPK2, GAS2L1, RRAS2, PABPC1, ORC3,
ATMIN, ACTB, GRIA2, RPL7A, LAIR1, ARFIP1, TRGV5, ANO3, UPK1A, CTC1, DHX58, AFF3, IQCK, PTK6, DBH, SLC35F6, KTN1, CDK5RAP2, LRRTM2, SUPT6H, MCMBP, FAIM, HS2ST1, TRMT61B, ADRB2,
CAMKK2, AMN, UBFD1, ACSL1, RAB3D, NOC4L, LUZP2, CEP72, UPF3A, PNOC, NOL12, SLC44A4, EVC, PIDD1, RIOK2, AP2B1, DTNB, LYPLA2P1, KCNE2, NXPH4, AMHR2, ST14, RIC8B, ZNF197, FANCA

Down-regulated or lower (300):
AAMP, ABCC9, ABHD17B, ACHE, ACR, ADAM20, ADCY8, ADRA1B, AKAP4, AMPD1, AOAH, ARFRP1, ARSL, ASCL2, ASCL3, ASIP, ASMT, ATP2B3, ATP6V0E1, ATP9A, ATPAF2, AZGP1, AZGP1P1, BET1L, BPNT1,
BTC, C13ORF41, C3orf36, CA5B, CALML3, CATSPERG, CBLB, CCDC15, CCDC82, CCT5, CDH9, CDHR2, CEACAM21, CEND1, CEP57, CEP85, CHML, CHN2, CHRNA1, CHRNA9, CIITA, CLASP2, CMKLR2, COG2, COX7C,
CREB1, CROCCP3, CTNS, CXCR6, CYP2W1, DHX34, DIPK1A, DLG3, DUSP13B, DYNC1LI2, EEF1A2, EEF1AKMT2, EEF2, EIF2D, EIF4G3, EMC6, ERCC6L, ETV1, F2RL3, FAM120C, FAM8A1, FBXO21, FBXO40, FGF3, FLJ21369,
FOXE3, FOXM1, GAD2, GADD45G, GBP2, GDF15, GGTLC2, GIP, GIPR, GJA5, GLG1, GLRA2, GOLGA8G, GOLT1B, GP9, GPR25, GRAMD2B, GSG1, GTF2E2, GTPBP8, GUCY2D, GYPE, GZMH, H4C2, HAO2,
HBEGF, HEATR6, HGF, HIC1, HIF1AN, HOXB8, HOXD12, HRH3, HTR1A, HTR5A, HUS1, HYAL4, ID2B, IDH1, IGHA1, IL37, INSIG2, INSM1, IRGC, ITGB4, ITSN2, KCNC3, KCNJ9, KCNN2, KCNN3,
KCNQ1DN, KIAA0408, KIF17, KLHL23, KLK15, KPLCE, KRT23, KRT81, LAIR2, LBX1, LDB3, LDHAL6B, LFNG, LHX5, LILRP2, LIM2, LINC01565, LINC01711, LLPH, LOC100129361, LOC100130741, LOC100131298, LOC145678, LOC157562, LOC441601,
LOC646934, LTC4S, MAS1, MECR, MEF2D, MEST, METAP2, MINAR1, MT4, MTMR8, MTRF1L, MTUS2, MYH13, MYH15, MYH6, MYL5, MYOM1, NACA2, NDUFA8, NDUFAF7, NECTIN1, NECTIN3, NEU2, NEUROD4, NEUROG1,
NKG7, NOP2, NPAS1, NPL, NR1H3, NT5E, NTN3, NUP160, OLFML2B, OSM, PAM16, PAX4, PCDHA10, PCDHB11, PDLIM4, PFKFB2, PGK1, PGK2, PHACTR2, PHF3, PHKG1, PHLDA2, PIWIL2, PLEKHM1, PLSCR2,
PNPLA2, PPP1R12B, PPP1R16B, PPP1R37, PPP4R2, PRDM13, PRM1, PRMT3, PRO2964, PSMD2, PTPRE, PURA, PUS7L, QKI, RASGRF1, RAX, RBMS1, RCC1L, RESF1, RGS13, RIC8A, RIF1, RNASEH2A, RNF186, RPL3L,
RSBN1, RSPH6A, RTEL1, S100G, SAT1, SCAND2P, SCG2, SCN4A, SEC14L2, SEMA7A, SENP5, SEPTIN4, SGCB, SHANK1, SHCBP1L, SHH, SLC16A1, SLC16A7, SLC17A5, SLC25A17, SLC25A32, SLC25A42, SLC26A1, SLC2A1, SLC38A1,
SLC5A4, SLC5A7, SLC67A1-AS, SLCO1A2, SMAD6, SNTG2, SNX5, SOCS3, SPAM1, SPATA6, SPMAP2, STN1, TAF7L, TAS2R4, TBC1D29P, TBKBP1, TBX21, TBX4, TCP10L3, TENT4A, TEP1, THAP9, TIMM8A, TOPBP1, TOR1B,
TPR, TPSD1, TRAPPC13, TRIL, TRMT1, TRMT9B, TSPAN12, UBE2J1, UBQLN3, UCP3, VGF, VSX1, WDHD1, WNT8B, ZBTB7B, ZBTB7C, ZC3H11A, ZER1, ZMYM6, ZNF236, ZNF440, ZNF593, ZPR1P1, ZSCAN16, ZSCAN9
